CPC005 VCAP 6H-wortmannin-10.0
Homo sapiens, Enrichr library LINCS L1000 Chem Pert

Set type: genes differentially expressed after treatment with a drug or compound
Resource: https://clue.io/

Up-regulated or higher (29):
- DSG2 (desmoglein 2)
- FN1 (fibronectin 1)
- CASP6 (caspase 6)
- CENPS (centromere protein S)
- C5 (complement C5)
- APEH (acylaminoacyl-peptide hydrolase)
- NOTCH1 (notch receptor 1)
- SYK (spleen associated tyrosine kinase)
- EGFR (epidermal growth factor receptor)
- SORBS3 (sorbin and SH3 domain containing 3)
- ARHGAP33 (Rho GTPase activating protein 33)
- BLNK (B cell linker)
- P2RY13 (purinergic receptor P2Y13)
- XBP1 (X-box binding protein 1)
- ASIC2 (acid sensing ion channel subunit 2)
- CACYBP (calcyclin binding protein)
- ARL4C (ARF like GTPase 4C)
- DPYD (dihydropyrimidine dehydrogenase)
- CDC45 (cell division cycle 45)
- CGGBP1 (CGG triplet repeat binding protein 1)
- HHEX (hematopoietically expressed homeobox)
- GCFC2 (GC-rich sequence DNA-binding factor 2)
- CCNA2 (cyclin A2)
- APOB (apolipoprotein B)
- ARID5B (AT-rich interaction domain 5B)
- PKIG (cAMP-dependent protein kinase inhibitor gamma)
- NMT1 (N-myristoyltransferase 1)
- BLOC1S1 (biogenesis of lysosomal organelles complex 1 subunit 1)
- HESX1 (HESX homeobox 1)

Down-regulated or lower (40):
CCNC, NRIP3, ATXN1, ATP2B1, LHFPL6, CANX, LSM14A, HNRNPL, INPP4A, P2RY14, KLHL26, NUP210, CHMP4A, TALDO1, EDEM1, ENPP1, ADK, GAPDH, ZNHIT3, ZNF79, FGF18, PAH, ZNF783, RBCK1, CDC14B,
MARS1, TANC2, COPZ1, CHMP3, HTR3A, CGA, CUL9, ZNF787, PATZ1, CTTN, ZNHIT6, ZNHIT2, CLCA2, LOC220594, APMAP
